Organism: Homo sapiens
Source: CM4AI KOLF21J CRISPRi Gene Perturbation Atlas, Harmonizome

Up-regulated genes (215):
ACP7 ALDH3B1 ALDH3B2 ALOXE3 ANXA11 APOBEC1 APOD ARF3 ARHGDIB ASAH2 ASB4 ASB5 BAZ2A BPIFC BRD9 BSX C11orf86 C11orf96 C1GALT1C1L C1orf105 C20orf96 C7 C8orf74 CALML6 CARD9
CATSPERT CBFA2T3 CCL27 CCNB3 CCR3 CD46 CD5 CDC14A CEACAM18 CERKL CES4A CFAP65 CFB CLEC6A CLIP4 CNTF CPB1 CREB3L3 CREBL2 CRYBB3 CSGALNACT1 CTIF CYB5D2 DCST1 DDX53
DEDD2 DPPA3 DPRX EDDM3A EEPD1 ELAVL4 EMP1 EPHA5 ERAP2 ERAS FAIM2 FAM187B FAM240C FAM25A FCGR3A FCN3 FGF7 FGL2 FIBIN FOXE3 FPR1 FRG2C FUOM GARIN1A GC
GJB6 GNAI2 GOLGA8J H2BC8 H3-5 HMGCS2 HNF1B HNF4A HTR6 IL17RA ITGA10 ITIH2 KANK4 KIF19 KIF4A KLHL26 KLK11 LAIR1 LAMB4 LHB LMNTD1 LOC124903317 LRRN4CL LY6G6C LY6K
MAMDC4 MEIS1 MEX3D MGARP MIA MISP MPIG6B MPP7 MRPS12 MS4A13 MUCL1 MX1 MYH4 MZB1 NCBP2L NKX6-3 NMBR NNMT NOTCH2NLB NPIPA8 NUDT18 NXPE1 NXPE4 OAT OC90
OCM2 OR14A16 OR2A7 OR4F15 OR52H1 OXGR1 PADI4 PARVA PATE2 PCDHAC1 PCDHGA1 PDGFRA PGK1 PIP PIWIL1 PLEKHS1 PLPP4 PNLIPRP1 PNMA6F POLR1G POMP POU4F1 PPP1R13B PPP6R2 PRDM1
PRR29 PRSS57 PTGER1 PTPN14 R3HDML RGS17 RNF26 RPS19 S100P SAA4 SEMA3A SEPTIN4 SLC10A6 SLC25A31 SLC25A41 SLC28A2 SLC38A3 SLC44A3 SLC67A2 SLC6A18 SLC6A7 SLC8A1 SLFN11 SMPD1 SP5
SPATS1 STAB1 SYCE2 TARS2 TAS2R31 TBC1D21 TBX10 TBX20 TDRP THEM5 TIAM1 TLDC2 TMDD1 TMEM52B TMPRSS12 TNFRSF14 TPP1 TPPP3 TREH TTC9B TWIST1 TYMP ULBP3 UROC1 USP22
USP6NL VAX2 VCX3B VPREB3 WASF2 WDR87 WNT6 YARS1 ZBTB16 ZMYND12 ZNF189 ZNF285 ZNF679 ZNF878 ZNF98

Silenced gene: TBC1D14
